Tivozanib
Homo sapiens, Enrichr library Proteomics Drug Atlas 2023

Set type: proteins whose abundance changes after treatment with a compound
Resource: https://www.nature.com/articles/s41587-022-01539-0

Up-regulated or higher (146):
- ABHD3 (abhydrolase domain containing 3, phospholipase)
- ACTBL2 (actin beta like 2)
- ACTR1B (actin related protein 1B)
- ADGRG1 (adhesion G protein-coupled receptor G1)
- ADIRF (adipogenesis regulatory factor)
- AGRN (agrin)
- AGTPBP1 (ATP/GTP binding carboxypeptidase 1)
- AGTRAP (angiotensin II receptor associated protein)
- ALDH3B1 (aldehyde dehydrogenase 3 family member B1)
- AMZ2 (archaelysin family metallopeptidase 2)
- APOBEC3C (apolipoprotein B mRNA editing enzyme catalytic subunit 3C)
- ARVCF (ARVCF delta catenin family member)
- ASIC1 (acid sensing ion channel subunit 1)
- AZGP1 (alpha-2-glycoprotein 1, zinc-binding)
- BBS1 (Bardet-Biedl syndrome 1)
- BRK1 (BRICK1 subunit of SCAR/WAVE actin nucleating complex)
- CCN3 (cellular communication network factor 3)
- CCND1 (cyclin D1)
- CCSER2 (coiled-coil serine rich protein 2)
- CDK10 (cyclin dependent kinase 10)
- CDKN1A (cyclin dependent kinase inhibitor 1A)
- CDKN1B (cyclin dependent kinase inhibitor 1B)
- CEBPZOS (CEBPZ opposite strand)
- CES2 (carboxylesterase 2)
- CLU (clusterin)
- CMBL (carboxymethylenebutenolidase homolog)
- COQ5 (coenzyme Q5, methyltransferase)
- COQ8A (coenzyme Q8A)
- CST6 (cystatin E/M)
- CTBS (chitobiase)
- CYBA (cytochrome b-245 alpha chain)
- CYP24A1 (cytochrome P450 family 24 subfamily A member 1)
- CYP2U1 (cytochrome P450 family 2 subfamily U member 1)
- DAAM1 (dishevelled associated activator of morphogenesis 1)
- DDB2 (damage specific DNA binding protein 2)
- DHRS1 (dehydrogenase/reductase 1)
- DHTKD1 (dehydrogenase E1 and transketolase domain containing 1)
- DNAH12 (dynein axonemal heavy chain 12)
- EHD2 (EH domain containing 2)
- ELF3 (E74 like ETS transcription factor 3)
- EPS8L2 (EPS8 signaling adaptor L2)
- ERBB3 (erb-b2 receptor tyrosine kinase 3)
- EVI5L (ecotropic viral integration site 5 like)
- F5 (coagulation factor V)
- FAAH (fatty acid amide hydrolase)
- FAS (Fas cell surface death receptor)
- FBXL8 (F-box and leucine rich repeat protein 8)
- FDXR (ferredoxin reductase)
- FN1 (fibronectin 1)
- FZD2 (frizzled class receptor 2)
- GDF15 (growth differentiation factor 15)
- GLRX (glutaredoxin)
- GLT8D1 (glycosyltransferase 8 domain containing 1)
- GRN (granulin precursor)
- H6PD (hexose-6-phosphate dehydrogenase/glucose 1-dehydrogenase)
- HAL (histidine ammonia-lyase)
- HMGN4 (high mobility group nucleosomal binding domain 4)
- HSPG2 (heparan sulfate proteoglycan 2)
- ICOSLG (inducible T cell costimulator ligand)
- IFIT1 (interferon induced protein with tetratricopeptide repeats 1)
- IFIT3 (interferon induced protein with tetratricopeptide repeats 3)
- IQCE (IQ motif containing E)
- ITM2B (integral membrane protein 2B)
- JRKL (JRK like)
- JUN (Jun proto-oncogene, AP-1 transcription factor subunit)
- KDM4B (lysine demethylase 4B)
- KPTN (kaptin, actin binding protein)
- LAMC2 (laminin subunit gamma 2)
- LGALS3BP (galectin 3 binding protein)
- LHPP (phospholysine phosphohistidine inorganic pyrophosphate phosphatase)
- LRP10 (LDL receptor related protein 10)
- MAP2 (microtubule associated protein 2)
- MCEE (methylmalonyl-CoA epimerase)
- MDM2 (MDM2 proto-oncogene)
- MED28 (mediator complex subunit 28)
- MFGE8 (milk fat globule EGF and factor V/VIII domain containing)
- MKNK1 (MAPK interacting serine/threonine kinase 1)
- MKNK2 (MAPK interacting serine/threonine kinase 2)
- MOSPD3 (motile sperm domain containing 3)
- MRPS18A (mitochondrial ribosomal protein S18A)
- MSRB2 (methionine sulfoxide reductase B2)
- MTRF1 (mitochondrial translation release factor 1)
- NCOR1 (nuclear receptor corepressor 1)
- NDUFA12 (NADH:ubiquinone oxidoreductase subunit A12)
- NDUFA7 (NADH:ubiquinone oxidoreductase subunit A7)
- NEBL (nebulette)
- NMNAT3 (nicotinamide nucleotide adenylyltransferase 3)
- NOTCH3 (notch receptor 3)
- NR3C1 (nuclear receptor subfamily 3 group C member 1)
- NRBP2 (nuclear receptor binding protein 2)
- NUCKS1 (nuclear casein kinase and cyclin dependent kinase substrate 1)
- NUS1 (NUS1 dehydrodolichyl diphosphate synthase subunit)
- PAXX (PAXX non-homologous end joining factor)
- PBXIP1 (PBX homeobox interacting protein 1)
- PCDH1 (protocadherin 1)
- PCMTD2 (protein-L-isoaspartate (D-aspartate) O-methyltransferase domain containing 2)
- PDCD4 (programmed cell death 4)
- PIP (prolactin induced protein)
- PLD3 (phospholipase D family member 3)
- POLH (DNA polymerase eta)
- POTEE (POTE ankyrin domain family member E)
- PRMT2 (protein arginine methyltransferase 2)
- PRMT6 (protein arginine methyltransferase 6)
- PRODH (proline dehydrogenase 1)
- PRXL2A (peroxiredoxin like 2A)
- RAB37 (RAB37, member RAS oncogene family)
- RABAC1 (Rab acceptor 1)
- RBL2 (RB transcriptional corepressor like 2)
- RETSAT (retinol saturase)
- RINL (Ras and Rab interactor like)
- RNF146 (ring finger protein 146)
- ROS1 (ROS proto-oncogene 1, receptor tyrosine kinase)
- RTN2 (reticulon 2)
- RWDD3 (RWD domain containing 3)
- SDHAF4 (succinate dehydrogenase complex assembly factor 4)
- SEC11C (SEC11 homolog C, signal peptidase complex subunit)
- SEC61A1 (SEC61 translocon subunit alpha 1)
- SEMA3B (semaphorin 3B)
- SEMA3C (semaphorin 3C)
- SERPINB5 (serpin family B member 5)
- SESN1 (sestrin 1)
- SH3BP2 (SH3 domain binding protein 2)
- SLC43A2 (solute carrier family 43 member 2)
- SLC44A1 (solute carrier family 44 member 1)
- SULF2 (sulfatase 2)
- SULT1A1 (sulfotransferase family 1A member 1)
- SULT1C2 (sulfotransferase family 1C member 2)
- SYTL1 (synaptotagmin like 1)
- TBX3 (T-box transcription factor 3)
- TFDP2 (transcription factor Dp-2)
- TGFBR3 (transforming growth factor beta receptor 3)
- TMC4 (transmembrane channel like 4)
- TNFRSF10B (TNF receptor superfamily member 10b)
- TOMM40L (translocase of outer mitochondrial membrane 40 like)
- TP53 (tumor protein p53)
- TP53I3 (tumor protein p53 inducible protein 3)
- TP73 (tumor protein p73)
- TRIAP1 (TP53 regulated inhibitor of apoptosis 1)
- TSPAN15 (tetraspanin 15)
- TTYH3 (tweety family member 3)
- UQCRB (ubiquinol-cytochrome c reductase binding protein)
- UQCRQ (ubiquinol-cytochrome c reductase complex III subunit VII)
- VTN (vitronectin)
- WIPI1 (WD repeat domain, phosphoinositide interacting 1)
- ZMAT3 (zinc finger matrin-type 3)
- ZNF397 (zinc finger protein 397)

Down-regulated or lower (149):
- ADAM19 (ADAM metallopeptidase domain 19)
- ADGRF1 (adhesion G protein-coupled receptor F1)
- ALPK3 (alpha kinase 3)
- ANKRD2 (ankyrin repeat domain 2)
- ANKRD26 (ankyrin repeat domain 26)
- ARSK (arylsulfatase family member K)
- ATF6 (activating transcription factor 6)
- ATXN1L (ataxin 1 like)
- BCAM (basal cell adhesion molecule (Lutheran blood group))
- BUB1 (BUB1 mitotic checkpoint serine/threonine kinase)
- CASP8AP2 (caspase 8 associated protein 2)
- CCNA2 (cyclin A2)
- CCNE2 (cyclin E2)
- CDC20 (cell division cycle 20)
- CDC34 (cell division cycle 34, ubiquitin conjugating enzyme)
- CDC6 (cell division cycle 6)
- CEP152 (centrosomal protein 152)
- CHSY1 (chondroitin sulfate synthase 1)
- CLDN7 (claudin 7)
- CLK1 (CDC like kinase 1)
- CLSPN (claspin)
- COL7A1 (collagen type VII alpha 1 chain)
- CYP1A1 (cytochrome P450 family 1 subfamily A member 1)
- DCBLD1 (discoidin, CUB and LCCL domain containing 1)
- DDN (dendrin)
- DENND5A (DENN domain containing 5A)
- DGKH (diacylglycerol kinase eta)
- DNAJC3 (DnaJ heat shock protein family (Hsp40) member C3)
- DUSP4 (dual specificity phosphatase 4)
- E2F8 (E2F transcription factor 8)
- EFNB2 (ephrin B2)
- EGR1 (early growth response 1)
- ENTPD4 (ectonucleoside triphosphate diphosphohydrolase 4)
- EREG (epiregulin)
- ERLEC1 (endoplasmic reticulum lectin 1)
- ERVMER34-1 (endogenous retrovirus group MER34 member 1, envelope)
- ETS2 (ETS proto-oncogene 2, transcription factor)
- EVA1C (eva-1 homolog C)
- EXO1 (exonuclease 1)
- F2RL1 (F2R like trypsin receptor 1)
- F3 (coagulation factor III, tissue factor)
- FAM111B (FAM111 trypsin like peptidase B)
- FAR1 (fatty acyl-CoA reductase 1)
- FBXO5 (F-box protein 5)
- FEM1C (fem-1 homolog C)
- FOXM1 (forkhead box M1)
- FSTL3 (follistatin like 3)
- FYTTD1 (forty-two-three domain containing 1)
- GABRQ (gamma-aminobutyric acid type A receptor subunit theta)
- GALNT14 (polypeptide N-acetylgalactosaminyltransferase 14)
- GCH1 (GTP cyclohydrolase 1)
- GLRX2 (glutaredoxin 2)
- GMNN (geminin DNA replication inhibitor)
- GPAM (glycerol-3-phosphate acyltransferase, mitochondrial)
- HLA-E (major histocompatibility complex, class I, E)
- HRH1 (histamine receptor H1)
- IER2 (immediate early response 2)
- IFNAR1 (interferon alpha and beta receptor subunit 1)
- IFRD1 (interferon related developmental regulator 1)
- IL13RA1 (interleukin 13 receptor subunit alpha 1)
- IQCJ-SCHIP1 (IQCJ-SCHIP1 readthrough)
- ITGAV (integrin subunit alpha V)
- JAG1 (jagged canonical Notch ligand 1)
- JUNB (JunB proto-oncogene, AP-1 transcription factor subunit)
- KIF18B (kinesin family member 18B)
- LIN7A (lin-7 cell polarity scaffold A)
- LRR1 (leucine rich repeat protein 1)
- LRRC49 (leucine rich repeat containing 49)
- LTBP4 (latent transforming growth factor beta binding protein 4)
- MAFG (MAF bZIP transcription factor G)
- MCM10 (minichromosome maintenance 10 replication initiation factor)
- MCPH1 (microcephalin 1)
- METTL4 (methyltransferase 4, N6-adenosine)
- MID2 (midline 2)
- MLPH (melanophilin)
- MPHOSPH9 (M-phase phosphoprotein 9)
- MTFR2 (mitochondrial fission regulator 2)
- MYORG (myogenesis regulating glycosidase)
- NDFIP1 (Nedd4 family interacting protein 1)
- NEMP1 (nuclear envelope integral membrane protein 1)
- NFE2L2 (NFE2 like bZIP transcription factor 2)
- NOS3 (nitric oxide synthase 3)
- ODC1 (ornithine decarboxylase 1)
- PAM (peptidylglycine alpha-amidating monooxygenase)
- PARPBP (PARP1 binding protein)
- PCLAF (PCNA clamp associated factor)
- PHLDA2 (pleckstrin homology like domain family A member 2)
- PHLPP2 (PH domain and leucine rich repeat protein phosphatase 2)
- PKMYT1 (protein kinase, membrane associated tyrosine/threonine 1)
- PLEKHJ1 (pleckstrin homology domain containing J1)
- PLIN2 (perilipin 2)
- PLK1 (polo like kinase 1)
- PLK4 (polo like kinase 4)
- PPIE (peptidylprolyl isomerase E)
- PPP1R15B (protein phosphatase 1 regulatory subunit 15B)
- PRRG1 (proline rich and Gla domain 1)
- RAD51 (RAD51 recombinase)
- RAD54L (RAD54 like)
- RNF166 (ring finger protein 166)
- RNF5 (ring finger protein 5)
- RRM2 (ribonucleotide reductase regulatory subunit M2)
- SDF2 (stromal cell derived factor 2)
- SERPINB8 (serpin family B member 8)
- SKIL (SKI like proto-oncogene)
- SLC38A1 (solute carrier family 38 member 1)
- SLC38A2 (solute carrier family 38 member 2)
- SLC45A4 (solute carrier family 45 member 4)
- SLC6A8 (solute carrier family 6 member 8)
- SORT1 (sortilin 1)
- SPRY4 (sprouty RTK signaling antagonist 4)
- ST3GAL1 (ST3 beta-galactoside alpha-2,3-sialyltransferase 1)
- STC2 (stanniocalcin 2)
- STIL (STIL centriolar assembly protein)
- SYTL3 (synaptotagmin like 3)
- TMEM102 (transmembrane protein 102)
- TMEM200A (transmembrane protein 200A)
- TMEM248 (transmembrane protein 248)
- TMEM259 (transmembrane protein 259)
- TNFAIP1 (TNF alpha induced protein 1)
- TNFRSF12A (TNF receptor superfamily member 12A)
- TNS4 (tensin 4)
- TOR4A (torsin family 4 member A)
- TRIB3 (tribbles pseudokinase 3)
- TRIM23 (tripartite motif containing 23)
- TSPAN5 (tetraspanin 5)
- TSPYL2 (TSPY like 2)
- TYRO3 (TYRO3 protein tyrosine kinase)
- UBE2B (ubiquitin conjugating enzyme E2 B)
- UBE2S (ubiquitin conjugating enzyme E2 S)
- UBE2W (ubiquitin conjugating enzyme E2 W)
- UGT8 (UDP glycosyltransferase 8)
- ULBP1 (UL16 binding protein 1)
- ULBP3 (UL16 binding protein 3)
- UNC93B1 (unc-93B1 regulator of TLR signaling)
- VAV1 (vav guanine nucleotide exchange factor 1)
- VCF1 (VCP nuclear cofactor family member 1)
- WDR76 (WD repeat domain 76)
- WLS (Wnt ligand secretion mediator)
- WNT10B (Wnt family member 10B)
- ZCCHC14 (zinc finger CCHC-type containing 14)
- ZDHHC12 (zDHHC palmitoyltransferase 12)
- ZFP36L1 (ZFP36 like 1 zinc finger CCCH-type)
- ZFP36L2 (ZFP36 like 2 zinc finger CCCH-type)
- ZIC2 (Zic family zinc finger 2)
- ZNF100 (zinc finger protein 100)
- ZNF136 (zinc finger protein 136)
- ZNF480 (zinc finger protein 480)
- ZNF740 (zinc finger protein 740)
- ZUP1 (zinc finger containing ubiquitin peptidase 1)
